# AR-A014418-7070

Organism: Homo sapiens
Source: Harmonizome dataset CMAP Signatures of Differentially Expressed Genes for Small Molecules
Set type: small molecule perturbation
Association: gene-small molecule associations by differential expression of gene following small molecule perturbation
Measurement: gene expression by microarray

Increased expression (99):
KLHL20, FLCN, APP, CCPG1, MAGEA6, H3C8, WDR33, HDAC7, DNAJB9, RRN3, DNMBP, SLC9A1, L2HGDH, SENP6, IL1RAP, PSD3, RHOBTB3, URB1, MED1, TNFAIP3, PRKAR1B, AP4S1, TTC38, MED22, DOCK10,
MED13L, EXOSC9, TNFRSF10B, EPHB4, CPT1A, ADGRF1, CFLAR, RNF19B, SSH3, PPP4R3B, WNK1, GIT2, FOXO1, EDRF1, GPATCH2L, DRC8, BMP2K, PDS5A, API5, SKI, STX7, PPFIA1, FKBP8, AQP3, UBQLN4,
DAZAP2, BIN1, TGM2, RNF123, ASPH, KAZN, HNRNPD, ANTXR1, JUN, CABIN1, ERAP1, PKNOX1, GRB10, GTF3C2, NSD3, ZMYM5, WSB1, ZBTB14, USP12, FBN2, STC2, KLF2, UPF3A, RUNX1, MBTD1,
MAP3K9, GPATCH3, CA12, SETDB1, TOB2, RPS6KB1, JMJD6, PPIA, TXNRD3, PDE4DIP, DPY19L2P2, TUBA3D, RAB29, CDC5L, ROR1, GPR107, ACOT8, SCAMP5, SETD4, FOSL2, BEX1, SON, RAD54B, COBLL1

Decreased expression (97):
- ACTMAP (actin maturation protease)
- ACTR3B (actin related protein 3B)
- ANKEF1 (ankyrin repeat and EF-hand domain containing 1)
- ANKRD10 (ankyrin repeat domain 10)
- ANKRD36B (ankyrin repeat domain 36B)
- AP4M1 (adaptor related protein complex 4 subunit mu 1)
- ARHGEF28 (Rho guanine nucleotide exchange factor 28)
- ARL15 (ARF like GTPase 15)
- BDH1 (3-hydroxybutyrate dehydrogenase 1)
- BIK (BCL2 interacting killer)
- BRIP1 (BRCA1 interacting DNA helicase 1)
- CCDC6 (coiled-coil domain containing 6)
- CEMIP2 (cell migration inducing hyaluronidase 2)
- CFAP44 (cilia and flagella associated protein 44)
- CHML (CHM like Rab escort protein)
- CHST15 (carbohydrate sulfotransferase 15)
- CRISPLD2 (cysteine rich secretory protein LCCL domain containing 2)
- CRYBB2P1 (crystallin beta B2 pseudogene 1)
- CSTF3 (cleavage stimulation factor subunit 3)
- CTDP1 (CTD phosphatase 1)
- DEPTOR (DEP domain containing MTOR interacting protein)
- DNAJB2 (DnaJ heat shock protein family (Hsp40) member B2)
- DTX2 (deltex E3 ubiquitin ligase 2)
- EFNA3 (ephrin A3)
- GARRE1 (granule associated Rac and RHOG effector 1)
- GATC (glutamyl-tRNA amidotransferase subunit C)
- GPX2 (glutathione peroxidase 2)
- GRAMD1C (GRAM domain containing 1C)
- GTF3C5 (general transcription factor IIIC subunit 5)
- HOXB13 (homeobox B13)
- HSPBAP1 (HSPB1 associated protein 1)
- KLF7 (KLF transcription factor 7)
- KMT5B (lysine methyltransferase 5B)
- KRT8P12 (keratin 8 pseudogene 12)
- LOC730101 (uncharacterized LOC730101)
- LONP2 (lon peptidase 2, peroxisomal)
- MAST3 (microtubule associated serine/threonine kinase 3)
- MATCAP2 (microtubule associated tyrosine carboxypeptidase 2)
- MAVS (mitochondrial antiviral signaling protein)
- MED9 (mediator complex subunit 9)
- MFSD6 (major facilitator superfamily domain containing 6)
- MICOS10P1 (MICOS10 pseudogene 1)
- MOXD1 (monooxygenase DBH like 1)
- MPI (mannose phosphate isomerase)
- MPP3 (MAGUK p55 scaffold protein 3)
- MTRF1 (mitochondrial translation release factor 1)
- NDRG4 (NDRG family member 4)
- NID2 (nidogen 2)
- NINL (ninein like)
- NUPR1 (nuclear protein 1, transcriptional regulator)
- PAK3 (p21 (RAC1) activated kinase 3)
- PCBP4 (poly(rC) binding protein 4)
- PCSK7 (proprotein convertase subtilisin/kexin type 7)
- PDZD2 (PDZ domain containing 2)
- PLEKHF1 (pleckstrin homology and FYVE domain containing 1)
- PLEKHO1 (pleckstrin homology domain containing O1)
- PPARG (peroxisome proliferator activated receptor gamma)
- PPP1R10 (protein phosphatase 1 regulatory subunit 10)
- PRICKLE3 (prickle planar cell polarity protein 3)
- PTCD1 (pentatricopeptide repeat domain 1)
- PTK6 (protein tyrosine kinase 6)
- PYCARD (PYD and CARD domain containing)
- RABGGTA (Rab geranylgeranyltransferase subunit alpha)
- RHBDF2 (rhomboid 5 homolog 2)
- RHPN1-AS1 (RHPN1 antisense RNA 1)
- RNF113A (ring finger protein 113A)
- RPAP2 (RNA polymerase II associated protein 2)
- SCYL2 (SCY1 like pseudokinase 2)
- SENP2 (SUMO specific peptidase 2)
- SERPINB8 (serpin family B member 8)
- SLC31A2 (solute carrier family 31 member 2)
- SLC9A8 (solute carrier family 9 member A8)
- SMA4
- STARD13 (StAR related lipid transfer domain containing 13)
- TENM4 (teneurin transmembrane protein 4)
- TIMM10B (translocase of inner mitochondrial membrane 10B)
- TMC7 (transmembrane channel like 7)
- TMEM62 (transmembrane protein 62)
- TOGARAM1 (TOG array regulator of axonemal microtubules 1)
- TST (thiosulfate sulfurtransferase)
- TTC23 (tetratricopeptide repeat domain 23)
- ULK1 (unc-51 like autophagy activating kinase 1)
- UNC93B1 (unc-93B1 regulator of TLR signaling)
- UQCC1 (ubiquinol-cytochrome c reductase complex assembly factor 1)
- VASH2 (vasohibin 2)
- WDR5B (WD repeat domain 5B)
- WHRN (whirlin)
- YIPF5 (Yip1 domain family member 5)
- ZBTB48 (zinc finger and BTB domain containing 48)
- ZNF189 (zinc finger protein 189)
- ZNF205 (zinc finger protein 205)
- ZNF232 (zinc finger protein 232)
- ZNF271P (zinc finger protein 271, pseudogene)
- ZNF804A (zinc finger protein 804A)
- ZNF85 (zinc finger protein 85)
- ZSCAN31 (zinc finger and SCAN domain containing 31)
- ZXDC (ZXD family zinc finger C)
